Dapagliflozin_HS-578T
Homo sapiens, Harmonizome dataset Tahoe Therapeutics Tahoe 100M Perturbation Atlas

Dapagliflozin perturbation in HS-578T cell line (Tahoe Therapeutics)

Set type: drug perturbation
Association: gene-drug perturbation associations by differential expression of gene following drug perturbation
Measurement: gene expression by RNA-seq

Increased expression (100):
- FN1 (fibronectin 1)
- COL6A3 (collagen type VI alpha 3 chain)
- MYH9 (myosin heavy chain 9)
- EEF2 (eukaryotic translation elongation factor 2)
- PLEC (plectin)
- ATP13A3 (ATPase 13A3)
- IGFBP3 (insulin like growth factor binding protein 3)
- ITGA2 (integrin subunit alpha 2)
- HMGA2 (high mobility group AT-hook 2)
- CD44 (CD44 molecule (IN blood group))
- PSD3 (pleckstrin and Sec7 domain containing 3)
- PTK2 (protein tyrosine kinase 2)
- TPM4 (tropomyosin 4)
- LOXL2 (lysyl oxidase like 2)
- CALR (calreticulin)
- EXT1 (exostosin glycosyltransferase 1)
- NKAIN3 (sodium/potassium transporting ATPase interacting 3)
- KLF7 (KLF transcription factor 7)
- CALU (calumenin)
- GOLGA4 (golgin A4)
- WWTR1 (WW domain containing transcription regulator 1)
- SPTBN1 (spectrin beta, non-erythrocytic 1)
- ITGB1 (integrin subunit beta 1)
- APP (amyloid beta precursor protein)
- SPARC (secreted protein acidic and cysteine rich)
- ELL2 (elongation factor for RNA polymerase II 2)
- SPAG9 (sperm associated antigen 9)
- MICAL2 (microtubule associated monooxygenase, calponin and LIM domain containing 2)
- DOCK5 (dedicator of cytokinesis 5)
- IGFBP7 (insulin like growth factor binding protein 7)
- KMT2C (lysine methyltransferase 2C)
- MAP1B (microtubule associated protein 1B)
- ZFAND3 (zinc finger AN1-type containing 3)
- RERE (arginine-glutamic acid dipeptide repeats)
- ERRFI1 (ERBB receptor feedback inhibitor 1)
- ZBTB38 (zinc finger and BTB domain containing 38)
- MAP4 (microtubule associated protein 4)
- RASA2 (RAS p21 protein activator 2)
- POSTN (periostin)
- VEGFA (vascular endothelial growth factor A)
- PDIA4 (protein disulfide isomerase family A member 4)
- ASPH (aspartate beta-hydroxylase)
- YWHAZ (tyrosine 3-monooxygenase/tryptophan 5-monooxygenase activation protein zeta)
- SBF2 (SET binding factor 2)
- SIPA1L3 (signal induced proliferation associated 1 like 3)
- SMAD3 (SMAD family member 3)
- COL3A1 (collagen type III alpha 1 chain)
- ANKRD11 (ankyrin repeat domain 11)
- CANX (calnexin)
- MSN (moesin)
- LAMC1 (laminin subunit gamma 1)
- HSP90AB1 (heat shock protein 90 alpha family class B member 1)
- CLIC4 (CLIC family member 4)
- MAP4K4 (mitogen-activated protein kinase kinase kinase kinase 4)
- H1-0 (H1.0 linker histone)
- RICTOR (RPTOR independent companion of MTOR complex 2)
- ANTXR2 (ANTXR cell adhesion molecule 2)
- PTPRG (protein tyrosine phosphatase receptor type G)
- COG5 (component of oligomeric golgi complex 5)
- SFTPA2 (surfactant protein A2)
- ST3GAL1 (ST3 beta-galactoside alpha-2,3-sialyltransferase 1)
- RAB6A (RAB6A, member RAS oncogene family)
- ZNF148 (zinc finger protein 148)
- LOX (lysyl oxidase)
- NPM1 (nucleophosmin 1)
- ZCCHC7 (zinc finger CCHC-type containing 7)
- DPYSL3 (dihydropyrimidinase like 3)
- GLG1 (golgi glycoprotein 1)
- VEGFC (vascular endothelial growth factor C)
- STC1 (stanniocalcin 1)
- GSK3B (glycogen synthase kinase 3 beta)
- MACF1 (microtubule actin crosslinking factor 1)
- SLC5A3 (solute carrier family 5 member 3)
- MBNL1 (muscleblind like splicing regulator 1)
- ECE1 (endothelin converting enzyme 1)
- COPA (coat protein complex I subunit alpha)
- FLNA (filamin A)
- CLTC (clathrin heavy chain)
- TM4SF1 (transmembrane 4 L six family member 1)
- COL1A2 (collagen type I alpha 2 chain)
- AGO3 (argonaute RISC catalytic component 3)
- TNIP1 (TNFAIP3 interacting protein 1)
- PPP3CA (protein phosphatase 3 catalytic subunit alpha)
- SERPINE1 (serpin family E member 1)
- OSMR (oncostatin M receptor)
- SHB (SH2 domain containing adaptor protein B)
- TMF1 (TATA element modulatory factor 1)
- ATP1B3 (ATPase Na+/K+ transporting subunit beta 3)
- SMYD3 (SET and MYND domain containing 3)
- BCAR3 (BCAR3 adaptor protein, NSP family member)
- FSTL1 (follistatin like 1)
- ZBTB20 (zinc finger and BTB domain containing 20)
- TTC3 (tetratricopeptide repeat domain 3)
- MMAB (metabolism of cobalamin associated B)
- AKAP9 (A-kinase anchoring protein 9)
- FAM20C (FAM20C golgi associated secretory pathway kinase)
- PDLIM5 (PDZ and LIM domain 5)
- ARHGAP35 (Rho GTPase activating protein 35)
- TXNRD1 (thioredoxin reductase 1)
- FMNL2 (formin like 2)

Decreased expression (100):
HSPA5, COL1A1, MT2A, CXCL8, IER3, MARCKS, TMSB10, HSP90B1, CADM1, HSP90AA1, SQSTM1, FTL, GBE1, RPL35A, RPS8, TIMP3, COL7A1, RBMS3, PLOD2, GAPDH, NAMPT, ABI3BP, TPT1, CDH13, SERPINE2,
ACTG1, HLA-B, LGALS1, HILPDA, RPS19, VIM, RPS6, PABPC1, RPL28, RPL23, RPLP1, IARS1, RPLP2, PNRC1, NALF1, HMGA1, UBE2E2, CYB5R3, SH3BGRL3, RPL26, ZSWIM6, IMMP2L, FBXO32, B2M, S100A10,
GOLGB1, GPC6, SLC39A14, NEDD4L, PFN1, UQCRB, PTGS2, DGKI, RPS14, RPS20, MT1X, ITPR1, FGFR1, RPL5, TMEM178B, RPL36, LDHA, RPL30, PRSS23, RPL9, ROBO1, UBC, SLC24A3, PAG1, ITPR2,
IFI6, LOC102724023, WSB1, GNAS, IFI16, RPL8, EGFR, RBM39, FTH1, LMNA, EPHB1, COL5A1, RPL34, F3, S100A9, IL6ST, RPL18, NCKAP5, GLIPR1, ISG15, PCBP2, RPS27A, DEK, CAV1, KCTD16
